Gene set: LJP006 BT20 24H-withaferin-a-10
Species: Homo sapiens
Database: Enrichr library LINCS L1000 Chem Pert
Set type: genes differentially expressed after treatment with a drug or compound
Resource: https://clue.io/

Up-regulated or higher (64):
- AAMDC (adipogenesis associated Mth938 domain containing)
- ACSS3 (acyl-CoA synthetase short chain family member 3)
- AOC1 (amine oxidase copper containing 1)
- ARMCX1 (armadillo repeat containing X-linked 1)
- ASPN (asporin)
- AZGP1 (alpha-2-glycoprotein 1, zinc-binding)
- BCL2A1 (BCL2 related protein A1)
- BMP2 (bone morphogenetic protein 2)
- C5AR1 (complement C5a receptor 1)
- CALB1 (calbindin 1)
- CCL20 (C-C motif chemokine ligand 20)
- CCN2 (cellular communication network factor 2)
- CD320 (CD320 molecule)
- CHI3L1 (chitinase 3 like 1)
- CLEC7A (C-type lectin domain containing 7A)
- COL3A1 (collagen type III alpha 1 chain)
- COL5A2 (collagen type V alpha 2 chain)
- CPE (carboxypeptidase E)
- CXCL8 (C-X-C motif chemokine ligand 8)
- DUSP2 (dual specificity phosphatase 2)
- ESR1 (estrogen receptor 1)
- FABP5 (fatty acid binding protein 5)
- GALNT6 (polypeptide N-acetylgalactosaminyltransferase 6)
- GLRX (glutaredoxin)
- GOLGA8A (golgin A8 family member A)
- GOLGA8B (golgin A8 family member B)
- GOLT1B (golgi transport 1B)
- GPRASP1 (G protein-coupled receptor associated sorting protein 1)
- HDGFL3 (HDGF like 3)
- ICAM2 (intercellular adhesion molecule 2)
- IDS (iduronate 2-sulfatase)
- IFI30 (IFI30 lysosomal thiol reductase)
- IFRD2 (interferon related developmental regulator 2)
- KLF10 (KLF transcription factor 10)
- LTF (lactotransferrin)
- LYN (LYN proto-oncogene, Src family tyrosine kinase)
- LYZ (lysozyme)
- MLLT11 (MLLT11 transcription factor 7 cofactor)
- MT1E (metallothionein 1E)
- MT1F (metallothionein 1F)
- MT1H (metallothionein 1H)
- MT1X (metallothionein 1X)
- MXRA7 (matrix remodeling associated 7)
- NREP (neuronal regeneration related protein)
- PALMD (palmdelphin)
- PEG3 (paternally expressed 3)
- PLBD1 (phospholipase B domain containing 1)
- POSTN (periostin)
- PRR7 (proline rich 7, synaptic)
- RBP4 (retinol binding protein 4)
- RGS5 (regulator of G protein signaling 5)
- RORA (RAR related orphan receptor A)
- SAMSN1 (SAM domain, SH3 domain and nuclear localization signals 1)
- SERPINA1 (serpin family A member 1)
- SERPINF1 (serpin family F member 1)
- SLC35G2 (solute carrier family 35 member G2)
- TF (transferrin)
- TFPI (tissue factor pathway inhibitor)
- TGFB1I1 (transforming growth factor beta 1 induced transcript 1)
- THBS1 (thrombospondin 1)
- TOX (thymocyte selection associated high mobility group box)
- TRA2A (transformer 2 alpha homolog)
- TRD (T cell receptor delta locus)
- ZNF91 (zinc finger protein 91)

Down-regulated or lower (63):
- ADAM10 (ADAM metallopeptidase domain 10)
- ADGRG6 (adhesion G protein-coupled receptor G6)
- AHNAK (AHNAK nucleoprotein)
- ALCAM (activated leukocyte cell adhesion molecule)
- ARHGAP29 (Rho GTPase activating protein 29)
- ARNT2 (aryl hydrocarbon receptor nuclear translocator 2)
- ASCC3 (activating signal cointegrator 1 complex subunit 3)
- ASPM (assembly factor for spindle microtubules)
- ATMIN (ATM interactor)
- ATP10D (ATPase phospholipid transporting 10D (putative))
- B4GALT5 (beta-1,4-galactosyltransferase 5)
- CAMK2G (calcium/calmodulin dependent protein kinase II gamma)
- CAMK2N1 (calcium/calmodulin dependent protein kinase II inhibitor 1)
- CCNA2 (cyclin A2)
- CCNB2 (cyclin B2)
- CCND1 (cyclin D1)
- CDC25B (cell division cycle 25B)
- CDH1 (cadherin 1)
- CDK19 (cyclin dependent kinase 19)
- CENPA (centromere protein A)
- CENPF (centromere protein F)
- CLTC (clathrin heavy chain)
- CRABP2 (cellular retinoic acid binding protein 2)
- CRYBG1 (crystallin beta-gamma domain containing 1)
- CYP1B1 (cytochrome P450 family 1 subfamily B member 1)
- DAG1 (dystroglycan 1)
- DHCR24 (24-dehydrocholesterol reductase)
- ERBB2 (erb-b2 receptor tyrosine kinase 2)
- ERMP1 (endoplasmic reticulum metallopeptidase 1)
- FGFR2 (fibroblast growth factor receptor 2)
- FN1 (fibronectin 1)
- FOXO3 (forkhead box O3)
- FZD7 (frizzled class receptor 7)
- GNPTAB (N-acetylglucosamine-1-phosphate transferase subunits alpha and beta)
- GRB7 (growth factor receptor bound protein 7)
- HOXC6 (homeobox C6)
- KAZN (kazrin, periplakin interacting protein)
- KIAA0930 (KIAA0930)
- KRT17 (keratin 17)
- LASP1 (LIM and SH3 protein 1)
- LBR (lamin B receptor)
- LIMCH1 (LIM and calponin homology domains 1)
- MID1 (midline 1)
- MX1 (MX dynamin like GTPase 1)
- MYBL1 (MYB proto-oncogene like 1)
- MYOF (myoferlin)
- NEK2 (NIMA related kinase 2)
- NOTCH2 (notch receptor 2)
- PRC1 (protein regulator of cytokinesis 1)
- PRKCA (protein kinase C alpha)
- RARRES1 (retinoic acid receptor responder 1)
- RBM47 (RNA binding motif protein 47)
- RIPK4 (receptor interacting serine/threonine kinase 4)
- SEPTIN9 (septin 9)
- SMC4 (structural maintenance of chromosomes 4)
- SOX9 (SRY-box transcription factor 9)
- TBL1XR1 (TBL1X/Y related 1)
- TFAP2C (transcription factor AP-2 gamma)
- TOP2A (DNA topoisomerase II alpha)
- TPD52L1 (TPD52 like 1)
- TXNRD1 (thioredoxin reductase 1)
- UBE3C (ubiquitin protein ligase E3C)
- USP22 (ubiquitin specific peptidase 22)
